Set: CARD8
Species: Homo sapiens
Database: Harmonizome dataset CM4AI KOLF21J CRISPRi Gene Perturbation Atlas
Description: caspase recruitment domain family, member 8. The protein encoded by this gene belongs to the caspase recruitment domain (CARD)-containing family of proteins, which are involved in pathways leading to activation of caspases or nuclear factor kappa-B (NFKB). This protein may be a component of the inflammasome, a protein complex that plays a role in the activation of proinflammatory caspases. It is thought that this protein acts as an adaptor molecule that negatively regulates NFKB activation, CASP1-dependent IL1B secretion, and apoptosis. Polymorphisms in this gene may be associated with a susceptibility to rheumatoid arthritis. Alternatively spliced transcript variants have been described for this gene. [provided by RefSeq, May 2010] (NCBI Entrez Gene Database, 22900)
Set type: gene perturbation
Association: gene-gene perturbation associations by differential expression of gene A following perturbation of gene B
Measurement: gene expression by RNA-seq

Increased expression (276):
GIP, PCDHGB3, CCNB3, OR10A2, BMP8A, SLC16A8, GDNF, LRG1, FNDC7, NEU4, ADAD2, GIMAP8, HYAL3, HORMAD2, SOX18, SLC26A7, SLC26A4, SLC46A2, PTGES, CYP2E1, TRIM15, MAGEA2, DNASE1L2, CRB1, EPPIN,
PCDHB1, SPINT3, SERF1B, CXCL2, GPRASP1, APOA1, CD226, LOXL4, ASCL5, LPO, ZNF648, AHSP, MST1R, POU5F2, SPDYE2B, RHOJ, BTBD19, IL23R, TRPV3, PCDH8, TMEM217, C16orf86, SHD, B3GNT9, ATOH7,
SPHK1, SPN, ITIH6, RNASE9, PF4V1, SLC5A8, LOC124909439, VN1R1, SIM1, MLN, APOBEC3G, GC, XKR7, CSAG2, PRG4, LGSN, GPR83, ZAR1L, HBG2, TMOD4, NFIX, SPMAP1, CIROZ, FAM237A, C17orf114,
ACP4, GARIN6, CHCT1, TERB1, DNAAF8, LORICRIN, CCDC9B, IL1R1, PLB1, BARX2, POMC, RNASE4, COX7A1, HDC, TMEM229A, ZNF98, SLC22A14, OVGP1, MS4A6E, ELF4, ENPP6, ACHE, ARL5C, PTGDR2, CDSN,
SLC9A3, ZAN, TLR7, TLR1, TLR3, ULBP3, ANXA13, THPO, CCR6, FAM43A, LURAP1L, XK, LCT, CFAP47, RELN, CSTA, C20orf144, HCRT, DQX1, C11orf96, NLRC4, SLC14A1, FAM177B, LRRC43, OCM,
SLA2, ABCB1, SOWAHA, CALR3, CHRNA2, ETNPPL, AQP8, CD53, ISL2, TNFRSF25, PLEKHN1, TTC9B, SERPINA5, RUMY3, ALOXE3, TEKT5, CALHM2, PCDHA11, CXCR5, P2RX2, CYP2A6, IL21R, PRM1, TMEM61, GOLGA6B,
ACOX2, CFAP61, OR52N2, GH1, POTEI, WNT1, C19orf84, GBX2, PSORS1C1, HPGDS, PACRG, CHRM1, RERGL, TMEM45B, DISP2, BHLHA15, CACNA2D4, SYT5, CETP, OR11G2, ZPLD1, PCDHAC2, NKX6-1, B9D2, GPR61,
NTN5, FCRLB, ANKRD55, SLC17A8, TP53AIP1, PLCL1, BATF2, TMIGD3, CFAP126, IDI2, RGS8, PLCD4, ITGAL, RBMX, TBX19, NBDY, SMPD2, MSRB2, ZNF256, YLPM1, LHX8, ARHGEF6, SNX2, RPS15, NKIRAS1,
ZNF771, ATP5F1D, MKI67, SPDYA, GMPS, FGF20, PPP2R5B, ARG1, NUP35, SERF2, FRZB, SAPCD1, KRT8, CORO2B, RPL15, ELAVL4, PCGF1, ANKRD37, GFUS, NEK6, CTNNA2, KIF20A, TONSL, CDC25A, RGS3,
DNAJC3, FBXL14, HMGN3, SINHCAF, TYRO3, MTMR7, ROBO3, MEAF6, TSLIG1, RLIM, EFCAB13, MAP2K2, EPS15, HYDIN, R3HDM4, ODAD2, LIMCH1, RAPGEF4, TRIM32, CPE, NHERF1, IQCE, ANKRD44, NBPF20, ANKRD65,
PLPP7, CACNA1F, RPL12, XIAP, KANSL2, UBAP1, GET1, ELMO1, COPE, MLEC, ALG3, MECOM, SPG7, RHBG, ZDHHC13, MYRIP, ELAC2, HRK, ZNF280B, TRAPPC6B, SLC19A1, GPR63, P3H4, RPS2, ELP2,
CTSZ

Decreased expression (106):
- NEFH (neurofilament heavy chain)
- EHBP1L1 (EH domain binding protein 1 like 1)
- ERLIN2 (ER lipid raft associated 2)
- POMGNT1 (protein O-linked mannose N-acetylglucosaminyltransferase 1 (beta 1,2-))
- PKHD1 (PKHD1 ciliary IPT domain containing fibrocystin/polyductin)
- HPSE (heparanase)
- ZFTRAF1 (zinc finger TRAF-type and ring finger containing 1)
- MAP7D2 (MAP7 domain containing 2)
- ACTRT3 (actin related protein T3)
- PROM2 (prominin 2)
- SDR42E2 (short chain dehydrogenase/reductase family 42E, member 2)
- HIBADH (3-hydroxyisobutyrate dehydrogenase)
- MOGAT1 (monoacylglycerol O-acyltransferase 1)
- PJVK (pejvakin)
- GTF3A (general transcription factor IIIA)
- GAB3 (GRB2 associated binding protein 3)
- TUBA8 (tubulin alpha 8)
- VIT (vitrin)
- OR6A2 (olfactory receptor family 6 subfamily A member 2)
- GNRH1 (gonadotropin releasing hormone 1)
- REEP6 (receptor accessory protein 6)
- PRR22 (proline rich 22)
- CHRNA10 (cholinergic receptor nicotinic alpha 10 subunit)
- FRMPD2 (FERM and PDZ domain containing 2)
- FLI1 (Fli-1 proto-oncogene, ETS transcription factor)
- KCNMB1 (potassium calcium-activated channel subfamily M regulatory beta subunit 1)
- GOLGA8H (golgin A8 family member H)
- CEND1 (cell cycle exit and neuronal differentiation 1)
- H3C1 (H3 clustered histone 1)
- DPH1 (diphthamide biosynthesis 1)
- MLANA (melan-A)
- BARX1 (BARX homeobox 1)
- PRH2 (proline rich protein HaeIII subfamily 2)
- TNS1-AS1 (TNS1 antisense RNA 1)
- POLR2J2 (RNA polymerase II subunit J2)
- IL4I1 (interleukin 4 induced 1)
- GTF2A1L (general transcription factor IIA subunit 1 like)
- PCDH17 (protocadherin 17)
- CFAP74 (cilia and flagella associated protein 74)
- SEZ6 (seizure related 6 homolog)
- SLC16A11 (solute carrier family 16 member 11)
- NLRC3 (NLR family CARD domain containing 3)
- KCTD2 (potassium channel tetramerization domain containing 2)
- TIPRL (TOR signaling pathway regulator)
- SLC25A30 (solute carrier family 25 member 30)
- CHST8 (carbohydrate sulfotransferase 8)
- ZNF283 (zinc finger protein 283)
- LMOD1 (leiomodin 1)
- XKR5 (XK related 5)
- ACSF2 (acyl-CoA synthetase family member 2)
- STS (steroid sulfatase)
- KBTBD6 (kelch repeat and BTB domain containing 6)
- GAREM1 (GRB2 associated regulator of MAPK1 subtype 1)
- KDM2A (lysine demethylase 2A)
- HCN1 (hyperpolarization activated cyclic nucleotide gated potassium channel 1)
- PRIMA1 (proline rich membrane anchor 1)
- MYL6B (myosin light chain 6B)
- MAGED2 (MAGE family member D2)
- AHCY (adenosylhomocysteinase)
- TMEM67 (transmembrane protein 67)
- FBN1 (fibrillin 1)
- ANTXR1 (ANTXR cell adhesion molecule 1)
- PHF8 (PHD finger protein 8)
- GAS1 (growth arrest specific 1)
- NOTCH2NLA (notch 2 N-terminal like A)
- SCRIB (scribble planar cell polarity protein)
- DAP (death associated protein)
- ZNF518B (zinc finger protein 518B)
- CTNND2 (catenin delta 2)
- TMTC1 (transmembrane O-mannosyltransferase targeting cadherins 1)
- S1PR3 (sphingosine-1-phosphate receptor 3)
- VIL1 (villin 1)
- TDRD12 (tudor domain containing 12)
- FOXL2NB (FOXL2 neighbor)
- LBH (LBH regulator of Wnt signaling pathway)
- ASPH (aspartate beta-hydroxylase)
- TRIM66 (tripartite motif containing 66)
- ZCCHC2 (zinc finger CCHC-type containing 2)
- DGKI (diacylglycerol kinase iota)
- RNF103 (ring finger protein 103)
- SLC25A18 (solute carrier family 25 member 18)
- TDRD7 (tudor domain containing 7)
- NECAB3 (N-terminal EF-hand calcium binding protein 3)
- STX18 (syntaxin 18)
- PCNA (proliferating cell nuclear antigen)
- SNX13 (sorting nexin 13)
- CMAS (cytidine monophosphate N-acetylneuraminic acid synthetase)
- LAMB1 (laminin subunit beta 1)
- MMP16 (matrix metallopeptidase 16)
- TTC14 (tetratricopeptide repeat domain 14)
- ZNF75A (zinc finger protein 75A)
- AGBL5 (AGBL carboxypeptidase 5)
- SANBR (SANT and BTB domain regulator of CSR)
- NOMO2 (NODAL modulator 2)
- CHST15 (carbohydrate sulfotransferase 15)
- SRP9 (signal recognition particle 9)
- NFKBIB (NFKB inhibitor beta)
- HHIP (hedgehog interacting protein)
- ALKBH6 (alkB homolog 6, nucleotide demethylase)
- ZNF592 (zinc finger protein 592)
- ZWINT (ZW10 interacting kinetochore protein)
- VCAN (versican)
- KDM3B (lysine demethylase 3B)
- SPPL2A (signal peptide peptidase like 2A)
- FMR1 (fragile X messenger ribonucleoprotein 1)
- PRKRIP1 (PRKR interacting protein 1)
